# Bestatin (hydrochloride)_SW480

Organism: Homo sapiens
Source: Harmonizome dataset Tahoe Therapeutics Tahoe 100M Perturbation Atlas
Set type: drug perturbation
Association: gene-drug perturbation associations by differential expression of gene following drug perturbation
Measurement: gene expression by RNA-seq

Bestatin (hydrochloride) perturbation in SW480 cell line (Tahoe Therapeutics)

Increased expression (100):
- NKD1 (NKD inhibitor of Wnt signaling pathway 1)
- SYT1 (synaptotagmin 1)
- TNS3 (tensin 3)
- ROBO1 (roundabout guidance receptor 1)
- ITPR2 (inositol 1,4,5-trisphosphate receptor type 2)
- SNTB1 (syntrophin beta 1)
- WWOX (WW domain containing oxidoreductase)
- PTPN14 (protein tyrosine phosphatase non-receptor type 14)
- IMMP2L (inner mitochondrial membrane peptidase subunit 2)
- AOPEP (aminopeptidase O (putative))
- MYCBP2 (MYC binding protein 2)
- PROX1 (prospero homeobox 1)
- ETNK1 (ethanolamine kinase 1)
- HDAC4 (histone deacetylase 4)
- DST (dystonin)
- YAP1 (Yes1 associated transcriptional regulator)
- MACC1 (MET transcriptional regulator MACC1)
- RASSF6 (Ras association domain family member 6)
- SMYD3 (SET and MYND domain containing 3)
- ATXN1 (ataxin 1)
- RERE (arginine-glutamic acid dipeptide repeats)
- LRBA (LPS responsive beige-like anchor protein)
- EIF4B (eukaryotic translation initiation factor 4B)
- TMEM163 (transmembrane protein 163)
- FOXP1 (forkhead box P1)
- DCBLD2 (discoidin, CUB and LCCL domain containing 2)
- FAF1 (Fas associated factor 1)
- BCL2L1 (BCL2 like 1)
- RUNX1 (RUNX family transcription factor 1)
- LUC7L2 (LUC7 like 2, pre-mRNA splicing factor)
- SFPQ (splicing factor proline and glutamine rich)
- SPATA13 (spermatogenesis associated 13)
- CTNND1 (catenin delta 1)
- TGFBR2 (transforming growth factor beta receptor 2)
- MGAT5 (alpha-1,6-mannosylglycoprotein 6-beta-N-acetylglucosaminyltransferase)
- MAN1A1 (mannosidase alpha class 1A member 1)
- ARID1B (AT-rich interaction domain 1B)
- PDE4D (phosphodiesterase 4D)
- VGLL4 (vestigial like family member 4)
- BCAS3 (BCAS3 microtubule associated cell migration factor)
- CDH13 (cadherin 13)
- NCEH1 (neutral cholesterol ester hydrolase 1)
- BMP5 (bone morphogenetic protein 5)
- ARGLU1 (arginine and glutamate rich 1)
- ACTN4 (actinin alpha 4)
- UTRN (utrophin)
- GMDS (GDP-mannose 4,6-dehydratase)
- LMO7 (LIM domain 7)
- CEMIP2 (cell migration inducing hyaluronidase 2)
- B4GALT5 (beta-1,4-galactosyltransferase 5)
- RAD51B (RAD51 paralog B)
- PHLDA1 (pleckstrin homology like domain family A member 1)
- SPRED2 (sprouty related EVH1 domain containing 2)
- SESN3 (sestrin 3)
- TCF12 (transcription factor 12)
- DDX5 (DEAD-box helicase 5)
- CD46 (CD46 molecule)
- C2CD5 (C2 calcium dependent domain containing 5)
- VMP1 (vacuole membrane protein 1)
- MSI2 (musashi RNA binding protein 2)
- SMURF2 (SMAD specific E3 ubiquitin protein ligase 2)
- ZNRF3 (zinc and ring finger 3)
- STK38L (serine/threonine kinase 38 like)
- RBM26 (RNA binding motif protein 26)
- TCF7L2 (transcription factor 7 like 2)
- TBL1XR1 (TBL1X/Y related 1)
- ANK3 (ankyrin 3)
- CEMIP (cell migration inducing hyaluronidase 1)
- PCLO (piccolo presynaptic cytomatrix protein)
- STK24 (serine/threonine kinase 24)
- SEMA3A (semaphorin 3A)
- FANCL (FA complementation group L)
- HNRNPH3 (heterogeneous nuclear ribonucleoprotein H3)
- MNAT1 (MNAT1 component of CDK activating kinase)
- PTEN (phosphatase and tensin homolog)
- ANKRD17 (ankyrin repeat domain 17)
- TNRC18 (trinucleotide repeat containing 18)
- PLEC (plectin)
- ARHGAP42 (Rho GTPase activating protein 42)
- GRIK5 (glutamate ionotropic receptor kainate type subunit 5)
- HS3ST5 (heparan sulfate-glucosamine 3-sulfotransferase 5)
- POLA1 (DNA polymerase alpha 1, catalytic subunit)
- LRP6 (LDL receptor related protein 6)
- SLC12A2 (solute carrier family 12 member 2)
- DNAH14 (dynein axonemal heavy chain 14)
- ARL15 (ARF like GTPase 15)
- TAF1 (TATA-box binding protein associated factor 1)
- SRSF1 (serine and arginine rich splicing factor 1)
- HUWE1 (HECT, UBA and WWE domain containing E3 ubiquitin protein ligase 1)
- FRAS1 (Fraser extracellular matrix complex subunit 1)
- HIVEP2 (HIVEP zinc finger 2)
- PHF14 (PHD finger protein 14)
- HLCS (holocarboxylase synthetase)
- TRAF5 (TNF receptor associated factor 5)
- SP3 (Sp3 transcription factor)
- LCOR (ligand dependent nuclear receptor corepressor)
- EIF3A (eukaryotic translation initiation factor 3 subunit A)
- DCUN1D3 (defective in cullin neddylation 1 domain containing 3)
- ARHGEF12 (Rho guanine nucleotide exchange factor 12)
- PPP6R3 (protein phosphatase 6 regulatory subunit 3)

Decreased expression (100):
- TMSB10 (thymosin beta 10)
- GAPDH (glyceraldehyde-3-phosphate dehydrogenase)
- KRT18 (keratin 18)
- ENO1 (enolase 1)
- SLC2A3 (solute carrier family 2 member 3)
- RPS3 (ribosomal protein S3)
- HSP90AA1 (heat shock protein 90 alpha family class A member 1)
- PTMA (prothymosin alpha)
- TPT1 (tumor protein, translationally-controlled 1)
- RPL35A (ribosomal protein L35a)
- HSP90B1 (heat shock protein 90 beta family member 1)
- ANXA2 (annexin A2)
- VIM (vimentin)
- RPS6 (ribosomal protein S6)
- LDHA (lactate dehydrogenase A)
- RPS19 (ribosomal protein S19)
- PGK1 (phosphoglycerate kinase 1)
- RPL37A (ribosomal protein L37a)
- RPL23 (ribosomal protein L23)
- PPFIBP1 (PPFIB scaffold protein 1)
- AKAP12 (A-kinase anchoring protein 12)
- RPS12 (ribosomal protein S12)
- MT2A (metallothionein 2A)
- KRT8 (keratin 8)
- NDRG1 (N-myc downstream regulated 1)
- PABPC1 (poly(A) binding protein cytoplasmic 1)
- RACK1 (receptor for activated C kinase 1)
- RPS8 (ribosomal protein S8)
- RPL26 (ribosomal protein L26)
- DDIT4 (DNA damage inducible transcript 4)
- TPI1 (triosephosphate isomerase 1)
- RPL12 (ribosomal protein L12)
- EZR (ezrin)
- ACTG1 (actin gamma 1)
- ESYT2 (extended synaptotagmin 2)
- TPM4 (tropomyosin 4)
- SLC2A1 (solute carrier family 2 member 1)
- S100A6 (S100 calcium binding protein A6)
- GOLGA4 (golgin A4)
- PDGFA (platelet derived growth factor subunit A)
- S100A10 (S100 calcium binding protein A10)
- RPL18 (ribosomal protein L18)
- NPM1 (nucleophosmin 1)
- RPS25 (ribosomal protein S25)
- RPLP1 (ribosomal protein lateral stalk subunit P1)
- FTL (ferritin light chain)
- GBE1 (1,4-alpha-glucan branching enzyme 1)
- MRPS6 (mitochondrial ribosomal protein S6)
- P4HA1 (prolyl 4-hydroxylase subunit alpha 1)
- RPL19 (ribosomal protein L19)
- TOP2A (DNA topoisomerase II alpha)
- AKAP9 (A-kinase anchoring protein 9)
- ANO1 (anoctamin 1)
- RPL27A (ribosomal protein L27a)
- KRT19 (keratin 19)
- SERPINE1 (serpin family E member 1)
- RPS16 (ribosomal protein S16)
- SLC5A3 (solute carrier family 5 member 3)
- RPLP0 (ribosomal protein lateral stalk subunit P0)
- DUSP6 (dual specificity phosphatase 6)
- RPL36 (ribosomal protein L36)
- EMP1 (epithelial membrane protein 1)
- HSP90AB1 (heat shock protein 90 alpha family class B member 1)
- ERRFI1 (ERBB receptor feedback inhibitor 1)
- RPL7A (ribosomal protein L7a)
- HMGA1 (high mobility group AT-hook 1)
- RPL37 (ribosomal protein L37)
- SDK1 (sidekick cell adhesion molecule 1)
- RPL35 (ribosomal protein L35)
- MORF4L2 (mortality factor 4 like 2)
- FLNB (filamin B)
- RPL11 (ribosomal protein L11)
- KMT2E (lysine methyltransferase 2E (inactive))
- RPS4X (ribosomal protein S4 X-linked)
- RPL28 (ribosomal protein L28)
- SET (SET nuclear proto-oncogene)
- SMC4 (structural maintenance of chromosomes 4)
- RPLP2 (ribosomal protein lateral stalk subunit P2)
- ZFP36L1 (ZFP36 like 1 zinc finger CCCH-type)
- NAP1L1 (nucleosome assembly protein 1 like 1)
- CALR (calreticulin)
- IGFBP3 (insulin like growth factor binding protein 3)
- PFN1 (profilin 1)
- RPL5 (ribosomal protein L5)
- TMSB4X (thymosin beta 4 X-linked)
- KPNB1 (karyopherin subunit beta 1)
- ASPH (aspartate beta-hydroxylase)
- RPL7 (ribosomal protein L7)
- KIZ (kizuna centrosomal protein)
- RBPJ (recombination signal binding protein for immunoglobulin kappa J region)
- IER3 (immediate early response 3)
- LGALS1 (galectin 1)
- GNAS (GNAS complex locus)
- RPS14 (ribosomal protein S14)
- RPL32 (ribosomal protein L32)
- MYOF (myoferlin)
- ARF4 (ARF GTPase 4)
- RPL36A (ribosomal protein L36a)
- KDM3A (lysine demethylase 3A)
- RPS27A (ribosomal protein S27a)
